Gene list: PSMD13 HCT116 knockdown GSE56788
Species: Homo sapiens
Database: Enrichr library RNA-Seq Disease Gene and Drug Signatures from GEO
Study: GSE56788
Set type: genes differentially expressed between conditions of a GEO RNA-seq study
Resource: http://www.ncbi.nlm.nih.gov/geo/

Up-regulated or higher (498):
ABCE1, ABHD4, AC010970, ACADVL, ACO2, ACTB, ACTN1, ACTN4, ACTR1A, ACTR3, ADAM9, ADI1, ADRM1, AHNAK, AIFM2, AKAP12, ALAS1, ANKRD52, ANXA1, ANXA2, ANXA3, ANXA5, ANXA7, AP3S1, API5,
AREG, ARF4, ARL6IP1, ARPC2, ARPC5, ASPH, ATP1A1, ATP1B1, ATP2A2, ATP5F1C, ATP6V0B, ATP6V0E1, ATP6V1A, ATP6V1G1, B2M, BABAM1, BAG3, BCL9L, BLMH, BLOC1S2, BLVRB, CALM1, CALM2, CALM3, CALR,
CANX, CAP1, CAPN2, CAPNS1, CAPZA1, CAPZB, CAST, CAV2, CAVIN1, CCDC47, CCN1, CCNC, CCND1, CCNG1, CCT2, CCT3, CD151, CD59, CD63, CD81, CDC37, CDCP1, CDKN1A, CDS2, CERS2,
CFL1, CHMP2B, CHMP5, CITED2, CLIC1, CLIP1, CLTC, CLU, CMPK1, CNN2, COPS2, COPS3, COTL1, COXFA4, CSDE1, CSNK1A1, CSTB, CTNNA1, CTSB, CTSD, DAP3, DCTN2, DCTN5, DDX1, DDX3X,
DDX5, DHRS2, DIAPH1, DICER1, DIP2C, DNAJA1, DNAJB1, DNAJB4, DNTTIP2, DPP9, DSG2, DSTN, DUSP5, DYNC1H1, ECPAS, EEF1B2, EEF1G, EHD1, EIF1, EIF2A, EIF2S1, EIF3I, EIF3M, EIF4A1, EIF4G2,
EIF5, EIF6, ELOC, ELOVL1, ENO1, ENSA, EPHA2, EREG, EXOC5, FAF2, FAU, FBXO2, FHL2, FKBP1A, FLII, FLNA, FLNB, FLNC, FOSL1, FTH1, FUCA2, G6PD, GABARAPL1, GAPDH, GARS1,
GBF1, GCLC, GCLM, GDF15, GHITM, GLA, GLO1, GLRX3, GLS, GMFB, GNAI2, GNAI3, GNG12, GOLM2, GPAT3, GPRC5A, GSR, GSTP1, HADHA, HIF1AN, HLA-C, HM13, HMGA1, HMGA2, HSP90B1,
HSPA1B, HSPA5, HSPA8, HSPA9, HSPB1, HSPB8, HSPH1, HTATIP2, IARS1, IDE, IDH1, IER3, ILK, IQGAP1, JPT1, JUN, JUP, KCMF1, KCTD20, KCTD5, KDM2A, KIAA1191, KIF1B, KIF5B, KLF6,
KLHL21, KPNA4, KRT19, LAMB3, LAMC1, LAMC2, LAPTM4B, LARP4, LASP1, LDLR, LGALS1, LGALS8, LIMA1, LMNA, LRP10, LSR, MACROH2A1, MAGEB2, MAP1B, MAP1LC3B, MAP2K3, MAPK6, MCFD2, MCL1, MDM2,
ME1, MED13, MFSD12, MICB, MKNK2, MMADHC, MPZL1, MSN, MT-CO1, MT-CO2, MT-CO3, MT-CYB, MT-ND1, MT-ND4, MT-ND5, MT-ND6, MT2A, MTRNR2L1, MTRNR2L12, MTRNR2L8, MTUS1, MVP, MYADM, MYH9, MYL12B,
MYL6, MYL9, MYO1C, MYO6, NAA20, NAP1L1, NCKAP1, NCOA4, NDRG1, NDUFAB1, NDUFB9, NFE2L1, NLN, NMD3, NME1, NME1-NME2, NMT1, NPC1, NPLOC4, NQO1, NRAS, NRBP1, NRDC, NSA2, NSFL1C,
ODC1, OSGIN1, P4HB, PAFAH1B1, PAFAH1B2, PAPOLA, PARP4, PCYT1A, PDIA3, PEA15, PERP, PFKP, PFN1, PFN2, PGK1, PHKB, PHLDA2, PITRM1, PKM, PLAA, PLEC, PLIN3, PLRG1, PLS3, PMAIP1,
PNP, POMP, PPIA, PPIAP22, PPM1D, PPP1CB, PPP2CB, PRDX1, PRDX6, PRKAR1A, PROCR, PSAP, PSMA1, PSMA2, PSMA3, PSMA5, PSMA6, PSMA7, PSMB1, PSMB2, PSMB3, PSMB4, PSMB5, PSMB6, PSMB7,
PSMC1, PSMC1P1, PSMC2, PSMC3, PSMC4, PSMC5, PSMC6, PSMD1, PSMD11, PSMD12, PSMD14, PSMD2, PSMD3, PSMD4, PSMD6, PSMD7, PSMD8, PSME3, PSME4, PTGES3, PVR, PXN, PYGB, RAB10, RAB5IF,
RAD23B, RANBP2, RC3H2, REEP3, RESF1, REXO2, RHEB, RHOB, RHOC, RIOK3, RNF10, RPL39, RPL9, RPL9P8, RPLP0, RPLP1, RPN1, RPN2, RPS10, RPS12, RPS19, RPS20, RPS25, RPS27, RPS27A,
RPS27L, RPS5, RPSA, RTCA, RTN4, S100A10, S100A11, S100A16, S100A6, SBDS, SCPEP1, SDC4, SEC13, SEC23A, SEC23B, SEC23IP, SEC24D, SELENOI, SELENOT, SEM1, SERINC1, SERINC3, SERP1, SERPINB5, SFN,
SH3BGRL3, SH3GL1, SH3GLB1, SHC1, SHTN1, SKP1, SLC16A3, SLC1A5, SLC2A3, SLC38A2, SLC3A2, SLC7A11, SLC7A5, SMS, SMURF2, SNX3, SOD1, SPAG9, SQSTM1, SRPRA, SRXN1, SSR3, STAT3, STRAP, SUPT6H,
TAF13, TAF9, TAGLN2, TATDN1, TAX1BP1, TCP1, TFRC, THBS1, TKT, TMBIM6, TMCO1, TMEM123, TMEM167A, TMSB10, TMSB4X, TMTC3, TMX2, TNFRSF10B, TPD52L2, TPM2, TPM3, TPM4, TPT1, TRAPPC1, TRIB1,
TRIP12, TSLIG3A, TUBA1A, TUBA1C, TUBA4A, TUBB2A, TUBB4B, TUBB6, TWF1, TXN, TXNL1, TXNRD1, UBA52, UBASH3B, UBB, UBC, UBE2K, UBE2V1, UBE3C, UBQLN1, UBR3, UBR4, UFD1, UHMK1, USP14,
USP38, USP5, VASP, VAT1, VCL, VCP, VMP1, WDR1, WDR26, WNK1, WWP1, YBX1, YBX3, YKT6, YWHAB, YWHAQ, YWHAZ, ZFAND5, ZFP91, ZMPSTE24, ZNF655, ZNFX1, ZYX

Down-regulated or lower (497):
ABLIM1, ACACA, ACLY, ACOT7, ACTG1, ADGRF1, ADNP, AFG3L2, AHCY, AK4, ALDH1A3, ALYREF, ANAPC5, ANP32A, ANP32B, AP2A1, AP3D1, APEH, APLP2, APMAP, ARF1, ARF6, ARHGAP18, ARHGAP35, ASPM,
ATAD2, ATF4, ATN1, ATP11A, ATP5F1B, ATXN10, AZIN1, B4GALT5, BAZ1B, BCL2L1, BCLAF1, BIRC5, BLTP2, BMP4, BOP1, BRD2, BRI3BP, BTBD2, BUB1, CAD, CAND1, CAPRIN1, CARM1, CBX1, CBX3,
CBX5, CCAR2, CCNA2, CCNB1, CCNB2, CCT4, CCT5, CCT7, CD44, CDC20, CDC42EP1, CDCA7, CDCA7L, CDH3, CDK1, CDK2AP1, CDK4, CDT1, CENPF, CERK, CFAP97, CHD3, CHD4, CKAP2, CKAP5,
CKB, CLIC4, CLSTN1, CMTM4, CNOT7, CORO1C, COX5B, COX7C, CPNE1, CPNE3, CPSF1, CRABP2, CSE1L, CTNNB1, CYB5B, CYC1, CYP24A1, CYP51A1, DAG1, DBN1, DCAF7, DCBLD2, DCP2, DDB1, DDIT4,
DDX18, DDX39B, DDX46, DDX54, DDX6, DEK, DESI2, DHCR24, DHX15, DHX9, DLG5, DLGAP5, DNMBP, DNMT1, DUSP6, DYNC2I2, E2F3, EEF1A2, EEF2, EHF, EHMT2, EI24, EIF2S3, EIF3A, EIF4A2,
EIF4A3, EIF4B, EIF4G1, EIF4H, EIF5A, ELFN2, EPN1, EPRS1, ESRP1, EWSR1, EZR, FAM120A, FAM3C, FANCI, FASN, FAT1, FDFT1, FEN1, FKBP4, FKBP5, FOCAD, FOXM1, FUS, FYTTD1, G3BP2,
GALNT10, GANAB, GART, GCN1, GMPS, GNB1, GPD2, GPS1, GPT2, GRSF1, GTF2I, H1-0, H2AX, H2AZ1, H3-3A, HDLBP, HK2, HMGB1, HMGB2, HMGB3, HMGN1, HMGN2, HNRNPA0, HNRNPA1, HNRNPA2B1,
HNRNPA3, HNRNPC, HNRNPD, HNRNPF, HNRNPH3, HNRNPK, HNRNPL, HNRNPM, HNRNPR, HNRNPU, HNRNPUL1, HP1BP3, HSP90AA1, HSP90AB1, HSPA4, IARS2, ICMT, IFITM3, ILF3, IMPDH2, INCENP, INTS1, IPO5, ITGB4, ITPRID2,
ITPRIPL2, IVNS1ABP, JADE2, KDELR2, KDM1A, KDM3B, KHDRBS1, KHSRP, KIF11, KIF20A, KIF22, KITLG, KLHL23, KPNB1, KRT18, KRT8, LARP4B, LDHA, LDHB, LMNB1, LMNB2, LSM14A, LSM4, LY6E, MAD2L1,
MAL2, MALL, MALT1, MAP4K4, MARCKSL1, MAT2B, MATR3, MAZ, MCM10, MCM2, MCM3, MCM4, MCM5, MCM6, MCM7, MCMBP, MDH2, MDK, MED13L, MET, MKI67, MLEC, MLLT6, MLXIP, MORC4,
MPP7, MPRIP, MRPL42, MSH2, MSI2, MSX1, MT-ATP6, MT-ND2, MTA1, MTHFD1, MTHFD1L, MTHFD2, MTPN, MYBL2, MYH10, NACC1, NAT10, NCAPD2, NCAPD3, NCAPG, NCOR2, NFAT5, NFIX, NIPSNAP1, NME2,
NONO, NPEPPS, NPM1, NSD1, NSD2, NT5DC2, NTSR1, NUCKS1, NUCLEOLIN, NUDT21, NUMA1, NUP188, NUP210, NUP50, NUP62, NUSAP1, ODF2, PABPC1, PAICS, PCBP2, PCDH7, PDIA4, PDP1, PDS5A, PEBP1,
PEG10, PES1, PFKL, PGAM1, PHC2, PHGDH, PHLDA1, PHLDB2, PLK1, PLOD1, PLXNB2, PM20D2, POLA1, PPM1G, PPP1CA, PPP4R2, PRC1, PRELID3B, PRF1, PRKACB, PRKDC, PRPF19, PRPF8, PRPS2, PRR11,
PRRC2A, PRRC2B, PRRC2C, PSIP1, PSMD13, PTBP1, PTGFRN, PTK7, PTMA, PTMAP5, PTMS, PTPRF, PUF60, PUM2, PYCR1, RABL6, RAC3, RAD21, RAN, RANGAP1, RAVER1, RBBP4, RBM3, RBMX, RBPJ,
RCC1, RCN1, RHOA, RNF187, RNF43, RPA1, RPL10A, RPL11, RPL12, RPL13, RPL13A, RPL17, RPL19, RPL22, RPL23, RPL26, RPL27, RPL28, RPL29, RPL3, RPL37, RPL4, RPL41, RPL5, RPL6,
RPL7A, RPL7L1, RPL8, RPS14, RPS16, RPS18, RPS23, RPS24, RPS3, RPS4X, RPS6, RRM2, RSL24D1, SAE1, SAFB, SAPCD2, SCD, SCRN1, SELENON, SEMA6B, SEPHS1, SERBP1, SET, SETD5, SF1,
SF3B1, SF3B2, SF3B3, SFPQ, SHMT2, SKI, SLC25A39, SLC25A5, SLC25A6, SLC2A1, SLC38A1, SLC7A1, SLF2, SMARCA4, SMARCC1, SMARCD2, SMARCE1, SMC1A, SMC2, SMC4, SNRNP200, SOD2, SOX4, SPTAN1, SPTBN1,
SREBF2, SRPK1, SRRM2, SRSF1, SRSF2, SRSF3, SRSF7, SSRP1, ST14, STAG2, STARD7, STIP1, STK39, STMN1, STMN3, SUMO2, SUPT16H, SYNCRIP, TAF15, TBC1D9B, TBCD, TCF12, TCF25, TCF3, TCOF1,
TEAD1, TFDP1, TGM2, THRAP3, TIMP2, TK1, TLE5, TMED10, TMEM97, TMPO, TNS3, TOMM20, TOP2A, TOP2B, TPI1, TPX2, TRAP1, TRIM25, TRIM28, TRIOBP, TRRAP, TSN, TSPAN3, TUBA1B, TUBB,
TUFM, TYMS, U2AF2, UBA2, UBAP2L, UBP1, UBR5, UBTF, UHRF1, UNG, USP22, USP39, VDAC1, VEZF1, WDR82, WNT16, XPO1, XRCC5, XRCC6, YLPM1, ZNF704, ZWINT
